# AA-35-VH74_1uM

Organism: Homo sapiens
Source: Harmonizome dataset NIBR DRUG-seq U2OS MoA Box Gene Expression Profiles
Set type: drug perturbation
Association: gene-drug perturbation associations by differential expression of gene following drug perturbation
Measurement: gene expression by RNA-seq

Dose=1uM, Piribedil, Dopamine D2 Agonists;alpha2-Adrenoceptor Antagonists;Dopamine D3 Agonists targeting DRD2, DRD3 (Novartis, 4850)

Increased expression (39):
RPLP1, RPS27, COX6B1, RPS29, RPL38, NAA38, NDUFA9, RPL37, VPS28, RPS19, COX8A, RPL35A, RPS15, RPS10, RPL18, CISD3, ROMO1, TMEM258, TMEM109, RPL37A, MDH1, FAU, SSR4, ZNHIT1, OST4,
COX5B, RPS3, MVP, TMEM9, SNRPB2, BLOC1S1, COX6A1, UQCRH, PRDX5, UBB, C19orf33, MYL2, ANAPC11, NDUFC2

Decreased expression (32):
- RPL11 (ribosomal protein L11)
- LRRC37B (leucine rich repeat containing 37B)
- NFKBIA (NFKB inhibitor alpha)
- RXYLT1 (ribitol xylosyltransferase 1)
- TARDBP (TAR DNA binding protein)
- RBPJ (recombination signal binding protein for immunoglobulin kappa J region)
- MYL6 (myosin light chain 6)
- SF3B6 (splicing factor 3b subunit 6)
- PPDPF (pancreatic progenitor cell differentiation and proliferation factor)
- UBAP2 (ubiquitin associated protein 2)
- CMTM3 (CKLF like MARVEL transmembrane domain containing 3)
- ALDH9A1 (aldehyde dehydrogenase 9 family member A1)
- HRNR (hornerin)
- FHL2 (four and a half LIM domains 2)
- CDC20 (cell division cycle 20)
- ZSCAN29 (zinc finger and SCAN domain containing 29)
- THAP3 (THAP domain containing 3)
- SAV1 (salvador family WW domain containing protein 1)
- RPS14 (ribosomal protein S14)
- USP21 (ubiquitin specific peptidase 21)
- KIF5B (kinesin family member 5B)
- INTS4 (integrator complex subunit 4)
- MAGED1 (MAGE family member D1)
- DAND5 (DAN domain BMP antagonist family member 5)
- GFM2 (GTP dependent ribosome recycling factor mitochondrial GFM2)
- RBFOX2 (RNA binding fox-1 homolog 2)
- NDN (necdin, MAGE family member)
- SETD7 (SET domain containing 7, histone lysine methyltransferase)
- WTAP (WT1 associated protein)
- SPG21 (SPG21 abhydrolase domain containing, maspardin)
- C1orf216 (chromosome 1 open reading frame 216)
- RNF11 (ring finger protein 11)

Link: https://pubchem.ncbi.nlm.nih.gov/compound/4850
